Organism: Homo sapiens
Source: Harmonizome dataset GEO Signatures of Differentially Expressed Genes for Viral Infections
Set type: virus perturbation
Association: gene-virus associations by differential expression of gene following viral infection
Measurement: gene expression by microarray

Increased expression (300):
KCNJ6, BTN2A1, GABRG3, MEGF6, ERBB4, GRIK1, SLURP1, ABCA1, ISG15, IFIT3, MAP3K13, MYH6, FXN, CCT6A, MR1, IFNA5, IFI27, ARHGAP33, CCDC57, CLCN5, RIF1, AVIL, MYD88, CEP43, ARID4B,
IGFBP1, AZU1, CAMK1G, SOCS7, ISG20, CNOT4, PRPH, SF3B2, CDK18, BCHE, MOK, MXRA8, CHRNB2, CA12, FOSL1, CA7, AMHR2, ATP4A, SKIL, FLOT1, MEIS1, GRM2, APBA3, KLK8, SUGP1,
LSS, FBXO7, SLC6A9, GPR12, IDO1, MYCNOS, IRF1, CLU, MINDY2, ZC2HC1A, CCL25, COL3A1, ALPK3, TGFB1I1, TPPP, GRIK2, RHOD, RNF115, FZR1, CRY2, ASB9, ZMYND10, PCNX1, NHERF2, BTNL3,
IL24, PPP1R26, HLA-A, SLC1A3, BATF, IFI35, SCNN1B, PLXNB1, CDC42EP4, HSPA1B, THAP3, TRAF2, DOC2A, GRSF1, TOMM34, MPPED1, TNFRSF4, RIPOR2, PGM5, B3GALT5, TRAFD1, SEMA3A, TCL1B, CTCF, CLDN9,
SEMA5A, ALOX15B, MUC5B, RNF5, RCVRN, KYAT1, SCNN1D, PLA2R1, ADAM11, TNFRSF21, DCT, HIC1, IKBKE, SEMA3F, SPINK2, MAT1A, GFRA3, MBD2, TPO, PML, PIGR, PLOD2, SZRD1, DOK5, JAKMIP1,
TRAF6, RIPK1, XRCC3, CLDN7, PTPRCAP, PSMD11, ADAMTSL3, CCKAR, ZNF500, BCL2L2, NEUROD2, ATG13, PRG4, CRHR2, SLC22A14, GAL3ST1, SYNPO, FSCN2, ESR1, TMEM63A, PGLYRP1, ATP2B3, PRELID3A, ARID5A, CDX4,
TRIOBP, PRR4, PNMT, KRT35, DNAJB2, CXCL10, PDYN, NFKBIA, DNASE1, ALOX12P2, IFIT1, SLC34A1, PAX6, SPIB, NECTIN1, GCNT2, RUFY3, RAPGEF3, PIM2, GJC2, H2AC16, LRP6, PPY, PIGB, FOXN2,
TIMM17B, TBC1D9, CCL5, IL23A, CSN2, RGS11, SFTPD, AGTR2, BAIAP3, B2M, MPHOSPH8, CXCR6, KIR3DL3, PLPP2, TOP3A, RAPSN, TBX6, ACR, FUT6, HLA-G, ADAMTSL2, IL15RA, KCNN1, WNT8B, APOBEC3C,
UBE2A, CPNE6, MVK, TNFAIP2, GRK3, MAG, CNN3, DSC1, UCN, SYN3, UBE2L6, DGCR5, HBBP1, OAS2, PSMA5, SCN1B, SCGB2A2, FBP2, COL18A1, CRYBA4, SPTBN2, FLT3, CDH12, LY6E, CYTH3,
B3GALT4, CLIC5, TNFRSF9, CD3D, GH2, GRIN1, AKR1C1, AGRN, IQSEC2, CHAD, CLDN4, SLC38A3, MARCKSL1, SAA4, CHRNA1, CIT, CLCNKA, N4BP2L1, TXN, PXDN, LOC100131510, PLXDC1, NOTCH4, ARFRP1, IRF7,
OGG1, KDELR3, RHBDL1, GRK5, TACR2, ST20, CFTR, RORC, MAP4, SCN5A, LRCH4, SLC30A3, DYNLT1, MATCAP2, ABCA12, SLC2A2, OPCML, ZNF169, RAC1, TAP1, RDH5, LCE2B, SMTN, HLA-F, ACACB,
DOCK9, GSTA2, SP140, TCP11L1, CELP, MAPK11, NMI, PCOLCE, PRCC, ADTRP, DNAH17, GCGR, HABP4, ACHE, PGR, CYP3A5, RELA, PSMD4, PRRG2, ITGA5, RCE1, YPEL1, GABPB1, IFITM1, SLC6A11

Decreased expression (300):
GTF2A2, ATP5MC1, ALDH6A1, SRP9, ACTR2, COX7B, LIMS1, FAM120A, COX8A, DPY19L1, RPL41, NFYC, ABCB9, ITPR2, USP22, M6PR, TOP1, TPM2, LYPLA1, RXRA, SEPTIN6, SRSF9, RPS18, ATP5PO, ATMIN,
CEBPA, COPA, ALMS1, TOMM70, DIAPH1, HECTD4, CRTAP, BCLAF1, NDUFS1, PON2, NDUFA1, TFDP1, NDUFB5, BLMH, PSTPIP1, SUSD6, RAB22A, EIF4EBP2, CD1A, VPS35L, TRIM52, RPS27, ADAM10, COQ9, PSMA7,
SSX3, EPHX2, ETFB, PPIH, UBE2G2, KDELR1, RPS4X, USP9X, ROCK2, TGOLN2, NAA10, DUSP7, HADHA, RUVBL2, DPYD, TOPORS, CYCS, HNRNPA2B1, PLEKHB2, FEN1, TAX1BP3, ATP9B, PAQR4, RPS13, RAP1A,
CDK19, NDUFA6, SNU13, RLIG1, TRIP12, EEF1G, NDUFS6, NME1, TCF25, EIF4A3, UTP18, PRDX6, ZMIZ1, COX6C, RPS16, RB1CC1, IMPDH2, RPS23, CCT7, CD300C, RPLP0, MAEA, ARIH2, COX4I1, ZNF415,
ATP6V1D, MAST2, RPS9, RPL27, MYC, WIPF1, FURIN, IL27RA, EVI2A, MYCBP, NDUFV2, ALDH9A1, PDHB, MACROH2A1, VCL, G6PC1, MCM6, GAPVD1, YY1, GPX1, RNF4, RAB6A, BABAM2, CLTA, PPP1R7,
ACO1, WAS, KTN1, HSD17B10, DEFA5, TMED10, RAD50, LONP2, NKRF, IFT20, TPP2, MTMR6, TXNL4A, DNAJC11, GLT8D1, UTP25, EEF1E1, AP2M1, RAB4A, AP3D1, IL1RAP, DHX9, BBS9, RPL34, ARHGAP4,
PLEKHO2, SLC25A40, SIT1, BBS4, WASHC5, KDM5B, HSPBP1, EIF2B2, ABCD3, MMP20, COASY, RBM12, DCTN3, MKNK1, EIF3F, COX6B1, CPNE3, RPS29, GNA11, PIP4K2A, MBD4, ZNHIT1, GPATCH8, PPP2CA, ZNF91,
DLD, PPP1CA, COMMD4, CBFB, NSMAF, PPOX, RPL24, VAMP7, ACTL6A, RAB14, RECQL, EMP1, PEMT, PGK1, STARD3, LMNA, SYK, CLASP2, GOSR1, TAF1C, HLCS, GAPDH, RPS14, ATP1A1, SCAMP1,
DNAJC8, RPL10, HERC3, COX7C, HCLS1, ATP11B, SLC25A44, SLC25A5, PPP3CB, CD33, CALU, RNF113A, MAPK8IP3, SATB2, ABHD2, TRA2B, KLHDC10, RALGPS1, CAPN2, PFDN5, ATXN2, DNASE1L3, SRP72, RNF139, PIK3CB,
PRKAR2A, CAST, SNX13, HIRIP3, PEX7, FTO, EIF4G2, SKAP2, EPHA7, RPL3, GPM6B, RASL10A, RPS15, POLR2J, TCERG1, RPA1, ESM1, RGS19, CAT, MOB1A, CALM1, TLN1, RPA3, PDPK1, SUN2,
BLVRB, SETD2, OCRL, STRA13, SEPTIN2, LDB2, SEC11A, TMBIM6, SNRPB, SIGLEC7, SERINC3, HCCS, F8, ABCA6, IBSP, CHMP2A, RPL9, FH, CYB561, BCL9, RGS10, EIF1AX, NOL7, ALPP, GREB1,
GLMN, AFF1, CHRNA3, VASH1, DDC, DHX30, ATP5PD, COG5, SAMM50, SOD1, RAB40A, PTPN7, GRB2, SNRNP200, PPM1H, MAN1C1, PCDHA13, ANAPC15, CAMSAP1, LYL1, RUNX1, ZNF263, GPAA1, PEA15, PLCB2

Set: Measles Chicago-1_24Hour_16492729_GSE980
Study: GSE980
Link: http://www.ncbi.nlm.nih.gov/geo/query/acc.cgi?acc=GSE980
